Organism: Homo sapiens
Source: Harmonizome dataset PerturbAtlas Signatures of Differentially Expressed Genes for Gene Perturbations
Set type: gene perturbation
Association: gene-gene perturbation associations by differential expression of gene A following perturbation of gene B
Measurement: gene expression by RNA-seq

Increased expression (26):
TPM4, G3BP2, OGFR, CASP7, TNFSF18, MESD, CHST14, MME, TSC22D1, ZNF721, HPCAL4, C1QTNF6, MAP1B, APBB1, MAP7D2, SETD7, BICD2, KCTD17, ZNF678, DCBLD2, NOLC1, DPYSL2, ARHGEF9, F2R, ZNF675,
RGS19

Decreased expression (31):
- HMGN3 (high mobility group nucleosomal binding domain 3)
- MORN2 (MORN repeat containing 2)
- GIPC2 (GIPC PDZ domain containing family member 2)
- TANGO6 (transport and golgi organization 6 homolog)
- TLL2 (tolloid like 2)
- G0S2 (G0/G1 switch 2)
- MMP10 (matrix metallopeptidase 10)
- AKAP12 (A-kinase anchoring protein 12)
- FNDC3A (fibronectin type III domain containing 3A)
- INHBA (inhibin subunit beta A)
- EI24 (EI24 autophagy associated transmembrane protein)
- IGSF3 (immunoglobulin superfamily member 3)
- TMEM64 (transmembrane protein 64)
- NHERF2 (NHERF family PDZ scaffold protein 2)
- KRT14 (keratin 14)
- PARP1 (poly(ADP-ribose) polymerase 1)
- ABCF1 (ATP binding cassette subfamily F member 1)
- MYEOV (myeloma overexpressed)
- RALGPS2 (Ral GEF with PH domain and SH3 binding motif 2)
- VPS33A (VPS33A core subunit of CORVET and HOPS complexes)
- MMP1 (matrix metallopeptidase 1)
- CTSS (cathepsin S)
- FBXO33 (F-box protein 33)
- UPP1 (uridine phosphorylase 1)
- BHLHE40 (basic helix-loop-helix family member e40)
- SSB (small RNA binding exonuclease protection factor La)
- NOB1 (NIN1 (RPN12) binding protein 1 homolog)
- LAMC2 (laminin subunit gamma 2)
- RABL3 (RAB, member of RAS oncogene family like 3)
- CDC37L1 (cell division cycle 37 like 1, HSP90 cochaperone)
- NCOA3 (nuclear receptor coactivator 3)

Gene set: Perturb_14096_KD_HMGN3_DRP007117
KD perturbation targeting HMGN3 in normal blie duct cell MMNK-1 cell line (Study accession: DRP007117) (PerturbAtlas)
